# PLAAT3

Organism: Homo sapiens
Source: CM4AI KOLF21J CRISPRi Gene Perturbation Atlas, Harmonizome

Up-regulated genes (200):
ACKR1, ACKR2, ADAM2, AGBL3, ALDOB, ANGPTL8, ANKRD33, ANKRD61, ARMCX4, BEST3, BRDT, BTN3A3, C11orf96, C1orf141, C1QTNF9, C7, CADPS, CARNMT1, CASP4, CBLC, CBX3, CBX4, CCDC187, CCDC195, CCDC198,
CD28, CD93, CDRT15, CDYL2, CHRNB3, CHRND, CIMIP3, CLPTM1L, CSF1R, CTXN2, CYBB, CYP1B1, CYP2A6, CYP4B1, DLGAP4, DNAI1, DNASE1L2, DSC1, DUS4L, DUSP28, EDC4, EID3, EMP1, ENPP7, EPX,
ESM1, EZHIP, FAM131B, FAM216B, FAR2, FCMR, FGF6, FIZ1, FMO3, FNDC9, FRMD8, FSCN2, GCM2, GFRA3, GINM1, GJB2, GLIPR1L2, GNG13, GPBAR1, GPR151, GPR85, GRAP, GSTA4, HGD, HK1,
HLA-DQA1, HLX, HS3ST6, ICAM5, IFNGR2, IFNK, IL19, IL1B, ISL2, KCNG2, KCNJ5, KHDC3L, KLK11, KRT17, LCN8, LGALS14, LIX1, LRRC3C, LRRC73, LRRD1, LRRIQ3, LRRIQ4, LYPD5, MAB21L1, MADD,
MAEL, MATCAP2, MFAP3, MINDY4B, MKI67, MLKL, MMEL1, MRAP2, MRTO4, MS4A18, MS4A4E, MS4A5, MST1, MTX2, MUC17, MYBPC3, MYOCOS, NLRP3, NMUR1, NPIPA9, NUPR1, NXF2B, OPTC, OR10A2, OR2A2,
OTP, PAX8, PCDHA2, PCYT2, PER1, PGAP6, PHF12, PIEZO2, PIRT, PIWIL1, PLA2G2D, PLEK2, PLIN1, PLTP, PNLDC1, POF1B, PPP4R3A, PRDM1, PRDM16, PRDM7, PRMT2, PSMA4, PSMD12, PTPRH, RAB1B,
RABEPK, RASA4, RASAL3, RD3, RFPL2, RLBP1, ROM1, RP1, SBK3, SCN2B, SCNN1G, SDHAF3, SHISA8, SIK2, SLC22A14, SLC39A4, SLC9A3, SLITRK1, SMCO1, SMIM28, SMIM5, SPACA5, SPOCK2, STAP1, TAF5,
TAT, TBC1D8B, TBX3, TBXT, TEX101, TEX35, THEMIS, THSD8, TM4SF20, TMEM185A, TMPRSS7, TPPP3, TPSB2, TRA2A, TSGA13, TSPOAP1, TTLL2, UBE2U, UGT2A1, UPK3B, USP5, WFDC6, WNT7B, ZC3H11D, ZNF492
